Organism: Homo sapiens
Source: Harmonizome dataset Tahoe Therapeutics Tahoe 100M Perturbation Atlas
Set type: drug perturbation
Association: gene-drug perturbation associations by differential expression of gene following drug perturbation
Measurement: gene expression by RNA-seq

Increased expression (100):
- HSP90AA1 (heat shock protein 90 alpha family class A member 1)
- NKD1 (NKD inhibitor of Wnt signaling pathway 1)
- NPM1 (nucleophosmin 1)
- WWOX (WW domain containing oxidoreductase)
- PTMA (prothymosin alpha)
- HSP90AB1 (heat shock protein 90 alpha family class B member 1)
- RPS12 (ribosomal protein S12)
- RPL26 (ribosomal protein L26)
- RPS3 (ribosomal protein S3)
- DNAJC5 (DnaJ heat shock protein family (Hsp40) member C5)
- PCBP2 (poly(rC) binding protein 2)
- SFPQ (splicing factor proline and glutamine rich)
- DSPP (dentin sialophosphoprotein)
- HNRNPA1 (heterogeneous nuclear ribonucleoprotein A1)
- ARGLU1 (arginine and glutamate rich 1)
- LUC7L3 (LUC7 like 3 pre-mRNA splicing factor)
- MT2A (metallothionein 2A)
- MYH9 (myosin heavy chain 9)
- HIVEP2 (HIVEP zinc finger 2)
- RPL37A (ribosomal protein L37a)
- ACTN1 (actinin alpha 1)
- HNRNPU (heterogeneous nuclear ribonucleoprotein U)
- FTH1 (ferritin heavy chain 1)
- SMC1A (structural maintenance of chromosomes 1A)
- HNRNPH1 (heterogeneous nuclear ribonucleoprotein H1)
- ITPR2 (inositol 1,4,5-trisphosphate receptor type 2)
- EIF4G2 (eukaryotic translation initiation factor 4 gamma 2)
- RPS2 (ribosomal protein S2)
- SET (SET nuclear proto-oncogene)
- LMO7 (LIM domain 7)
- RPS19 (ribosomal protein S19)
- MAN1A1 (mannosidase alpha class 1A member 1)
- SON (SON DNA and RNA binding protein)
- EFNB2 (ephrin B2)
- EEF2 (eukaryotic translation elongation factor 2)
- RPS17 (ribosomal protein S17)
- SRRM2 (serine/arginine repetitive matrix 2)
- ASPH (aspartate beta-hydroxylase)
- RPL9 (ribosomal protein L9)
- CEMIP (cell migration inducing hyaluronidase 1)
- YAP1 (Yes1 associated transcriptional regulator)
- EIF3A (eukaryotic translation initiation factor 3 subunit A)
- SMAD3 (SMAD family member 3)
- MSN (moesin)
- ZNF638 (zinc finger protein 638)
- FLNA (filamin A)
- HNRNPDL (heterogeneous nuclear ribonucleoprotein D like)
- PNN (pinin, desmosome associated protein)
- PPP1R15A (protein phosphatase 1 regulatory subunit 15A)
- HNRNPM (heterogeneous nuclear ribonucleoprotein M)
- OGT (O-linked N-acetylglucosamine (GlcNAc) transferase)
- BMP5 (bone morphogenetic protein 5)
- AKAP13 (A-kinase anchoring protein 13)
- EIF5 (eukaryotic translation initiation factor 5)
- FAT1 (FAT atypical cadherin 1)
- RPL3 (ribosomal protein L3)
- AXIN2 (axin 2)
- NFAT5 (nuclear factor of activated T cells 5)
- EIF4G1 (eukaryotic translation initiation factor 4 gamma 1)
- NTSR1 (neurotensin receptor 1)
- EIF4B (eukaryotic translation initiation factor 4B)
- HSPA8 (heat shock protein family A (Hsp70) member 8)
- SYT1 (synaptotagmin 1)
- PRELID2 (PRELI domain containing 2)
- PLEC (plectin)
- IRS2 (insulin receptor substrate 2)
- ZFP36L1 (ZFP36 like 1 zinc finger CCCH-type)
- PTPN14 (protein tyrosine phosphatase non-receptor type 14)
- HNRNPD (heterogeneous nuclear ribonucleoprotein D)
- HNRNPA2B1 (heterogeneous nuclear ribonucleoprotein A2/B1)
- RPS4X (ribosomal protein S4 X-linked)
- PRRC2C (proline rich coiled-coil 2C)
- BCLAF1 (BCL2 associated transcription factor 1)
- PABPN1 (poly(A) binding protein nuclear 1)
- RPL35A (ribosomal protein L35a)
- SERBP1 (SERPINE1 mRNA binding protein 1)
- MCC (MCC regulator of Wnt signaling pathway)
- ENO1 (enolase 1)
- DDX3X (DEAD-box helicase 3 X-linked)
- PA2G4 (proliferation-associated 2G4)
- USP9X (ubiquitin specific peptidase 9 X-linked)
- RPS7 (ribosomal protein S7)
- DNAJC15 (DnaJ heat shock protein family (Hsp40) member C15)
- ZEB1 (zinc finger E-box binding homeobox 1)
- SAMD4A (sterile alpha motif domain containing 4A)
- TNS3 (tensin 3)
- SLC12A2 (solute carrier family 12 member 2)
- MSI2 (musashi RNA binding protein 2)
- CHD1 (chromodomain helicase DNA binding protein 1)
- DIAPH1 (diaphanous related formin 1)
- SRSF5 (serine and arginine rich splicing factor 5)
- UCHL3 (ubiquitin C-terminal hydrolase L3)
- HNRNPR (heterogeneous nuclear ribonucleoprotein R)
- UBE2G2 (ubiquitin conjugating enzyme E2 G2)
- AATF (apoptosis antagonizing transcription factor)
- LRP5 (LDL receptor related protein 5)
- ZNRF3 (zinc and ring finger 3)
- PCM1 (pericentriolar material 1)
- ATP1A4 (ATPase Na+/K+ transporting subunit alpha 4)
- RPS18 (ribosomal protein S18)

Decreased expression (100):
- GAPDH (glyceraldehyde-3-phosphate dehydrogenase)
- PABPC1 (poly(A) binding protein cytoplasmic 1)
- ROBO2 (roundabout guidance receptor 2)
- SLC2A3 (solute carrier family 2 member 3)
- KRT8 (keratin 8)
- VCL (vinculin)
- ACTG1 (actin gamma 1)
- ANXA2 (annexin A2)
- MAML2 (mastermind like transcriptional coactivator 2)
- TMEM123 (transmembrane protein 123)
- CDH13 (cadherin 13)
- CCND1 (cyclin D1)
- POLR2A (RNA polymerase II subunit A)
- PHLDA1 (pleckstrin homology like domain family A member 1)
- HSPA5 (heat shock protein family A (Hsp70) member 5)
- ANKRD10 (ankyrin repeat domain 10)
- PERP (p53 apoptosis effector related to PMP22)
- IARS1 (isoleucyl-tRNA synthetase 1)
- GLG1 (golgi glycoprotein 1)
- KPNB1 (karyopherin subunit beta 1)
- PIBF1 (progesterone immunomodulatory binding factor 1)
- KRT18 (keratin 18)
- TPM4 (tropomyosin 4)
- P4HB (prolyl 4-hydroxylase subunit beta)
- MORF4L2 (mortality factor 4 like 2)
- PTPRN2 (protein tyrosine phosphatase receptor type N2)
- SCD (stearoyl-CoA desaturase)
- SLC5A3 (solute carrier family 5 member 3)
- TAS2R14 (taste 2 receptor member 14)
- S100A10 (S100 calcium binding protein A10)
- USP34 (ubiquitin specific peptidase 34)
- EIF1 (eukaryotic translation initiation factor 1)
- GNAS (GNAS complex locus)
- EGR1 (early growth response 1)
- CDKAL1 (CDKAL1 threonylcarbamoyladenosine tRNA methylthiotransferase)
- ITGB4 (integrin subunit beta 4)
- AHNAK (AHNAK nucleoprotein)
- SEC31A (SEC31 homolog A, COPII component)
- WASF2 (WASP family member 2)
- RPS25 (ribosomal protein S25)
- RAB1A (RAB1A, member RAS oncogene family)
- VOPP1 (VOPP1 WW domain binding protein)
- RPS24 (ribosomal protein S24)
- ARF4 (ARF GTPase 4)
- PDE4D (phosphodiesterase 4D)
- RPLP0 (ribosomal protein lateral stalk subunit P0)
- LOC112694756 (uncharaterized LOC112694756)
- BIRC6 (baculoviral IAP repeat containing 6)
- NUFIP2 (nuclear FMR1 interacting protein 2)
- TPT1 (tumor protein, translationally-controlled 1)
- RPS6 (ribosomal protein S6)
- COPB2 (coat protein complex I subunit beta 2)
- SBF2 (SET binding factor 2)
- GNB1 (G protein subunit beta 1)
- P4HA1 (prolyl 4-hydroxylase subunit alpha 1)
- RTN3 (reticulon 3)
- ESYT2 (extended synaptotagmin 2)
- EIF2S3 (eukaryotic translation initiation factor 2 subunit gamma)
- UFM1 (ubiquitin fold modifier 1)
- RABGEF1 (RAB guanine nucleotide exchange factor 1)
- SPDYA (speedy/RINGO cell cycle regulator family member A)
- TMEM41B (transmembrane protein 41B)
- NF1 (neurofibromin 1)
- PTTG1IP (PTTG1 interacting protein)
- RPL27A (ribosomal protein L27a)
- ACTR2 (actin related protein 2)
- RPS5 (ribosomal protein S5)
- GARS1 (glycyl-tRNA synthetase 1)
- RBMX (RNA binding motif protein X-linked)
- N4BP2L2 (NEDD4 binding protein 2 like 2)
- ARL6IP1 (ARL6 interacting reticulophagy regulator 1)
- COG5 (component of oligomeric golgi complex 5)
- ZMYND8 (zinc finger MYND-type containing 8)
- ASNS (asparagine synthetase (glutamine-hydrolyzing))
- ZMYM2 (zinc finger MYM-type containing 2)
- ANO1 (anoctamin 1)
- SLC2A1 (solute carrier family 2 member 1)
- ATXN1 (ataxin 1)
- WDFY2 (WD repeat and FYVE domain containing 2)
- OLA1 (Obg like ATPase 1)
- JMJD1C (jumonji domain containing 1C)
- EZR (ezrin)
- MRPS6 (mitochondrial ribosomal protein S6)
- RALY (RALY heterogeneous nuclear ribonucleoprotein)
- BRAF (B-Raf proto-oncogene, serine/threonine kinase)
- ANLN (anillin, actin binding protein)
- MAP4K3 (mitogen-activated protein kinase kinase kinase kinase 3)
- HM13 (histocompatibility minor 13)
- RAD21 (RAD21 cohesin complex component)
- HNRNPK (heterogeneous nuclear ribonucleoprotein K)
- MON2 (MON2 regulator of endosome-to-Golgi trafficking)
- FUT8 (fucosyltransferase 8)
- MBD5 (methyl-CpG binding domain protein 5)
- RPL39 (ribosomal protein L39)
- RPL4 (ribosomal protein L4)
- KRT19 (keratin 19)
- RPL6 (ribosomal protein L6)
- CAPZA1 (capping actin protein of muscle Z-line subunit alpha 1)
- HSP90B1 (heat shock protein 90 beta family member 1)
- STARD4 (StAR related lipid transfer domain containing 4)

Gene list: Fluvoxamine (maleate)_SW480
Fluvoxamine (maleate) perturbation in SW480 cell line (Tahoe Therapeutics)
